Organism: Homo sapiens
Source: Harmonizome dataset LINCS L1000 CMAP Signatures of Differentially Expressed Genes for Small Molecules
Set type: small molecule perturbation
Association: gene-small molecule associations by differential expression of gene following small molecule perturbation
Measurement: gene expression by L1000 assay

Increased expression (44):
- 1060P11.3
- ACKR3 (atypical chemokine receptor 3)
- ADM (adrenomedullin)
- ANKRD10 (ankyrin repeat domain 10)
- ANKRD36B (ankyrin repeat domain 36B)
- ARPP19 (cAMP regulated phosphoprotein 19)
- ASNS (asparagine synthetase (glutamine-hydrolyzing))
- BTG1 (BTG anti-proliferation factor 1)
- CA2 (carbonic anhydrase 2)
- CXCL12 (C-X-C motif chemokine ligand 12)
- DDX17 (DEAD-box helicase 17)
- DST (dystonin)
- FABP4 (fatty acid binding protein 4)
- FOXD1 (forkhead box D1)
- FTH1 (ferritin heavy chain 1)
- GCLM (glutamate-cysteine ligase modifier subunit)
- HBB (hemoglobin subunit beta)
- HMOX1 (heme oxygenase 1)
- HOXB7 (homeobox B7)
- HOXC6 (homeobox C6)
- HSPA6 (heat shock protein family A (Hsp70) member 6)
- IMPA2 (inositol monophosphatase 2)
- IRF4 (interferon regulatory factor 4)
- MAN1A1 (mannosidase alpha class 1A member 1)
- MAPT (microtubule associated protein tau)
- MICALL1 (MICAL like 1)
- MS4A1 (membrane spanning 4-domains A1)
- MT1F (metallothionein 1F)
- MT1G (metallothionein 1G)
- MT1H (metallothionein 1H)
- MT1X (metallothionein 1X)
- NEFL (neurofilament light chain)
- NQO1 (NAD(P)H quinone dehydrogenase 1)
- NT5DC2 (5'-nucleotidase domain containing 2)
- RAD23B (RAD23 nucleotide excision repair protein B)
- SLC39A14 (solute carrier family 39 member 14)
- SLC5A3 (solute carrier family 5 member 3)
- SLC6A8 (solute carrier family 6 member 8)
- SLC7A8 (solute carrier family 7 member 8)
- TCN1 (transcobalamin 1)
- TKT (transketolase)
- TXNRD1 (thioredoxin reductase 1)
- VAT1 (vesicle amine transport 1)
- XPO7 (exportin 7)

Decreased expression (37):
ADIRF APOC2 ARHGAP29 ARHGDIB CCN2 CDH11 CFB CFH CKLF DKK1 DKK3 EFEMP1 F2RL1 FABP7 FST IGF2BP3 IL1R1 LPAR6 LRRC17 MAP4K4 MDK NFIB NMU ORM1 PDCD2
RARRES1 ROBO1 SQLE TACSTD2 TFPI2 THBS1 TMSB15A TNFSF10 TPSAB1 TPSB2 TUBA1A VAMP8

Gene set: BRD-K44978960_NCGC00010428-03_A375_6.0_h_10.0_um
